Methyltransferases Lens Age-Related Cataract GSE153722 1
Homo sapiens, Enrichr library RNAseq Automatic GEO Signatures Human

Study: GSE153722
Set type: genes differentially expressed between conditions of a GEO RNA-seq study

Up-regulated or higher (250):
PPARGC1A, RNY4P13, JARID2, OGFOD3, DAB1, SEPTIN3, HSPA1B, TGFBI, PRODH, TFRC, EXPH5, APPL2, CLUHP4, DPP3, MAU2, ADARB1, CPT1B, MYOC, ANGPTL7, KLF6, DCN, KRT5, DKK3, TGIF1, SNN,
EPS15P1, SLC25A33, MUS81, TRIM5, CRIPAK, CLSTN3, DUS4L, CSRNP1, WDR5, ZRSR2P1, TMEM201, E2F4, ALDOC, ANKRD52, DAPK1, LRFN4, PKDCC, HEPHL1, KRI1, SSC5D, ZFP36L1, ADCY9, PKNOX2, DUSP1, NDRG1,
PILRB, ITPR3, SSBP4, FMNL3, GSN, GPX3, GAB3, IGFBP2, GTF2IP13, RP11-81A1.3, VKORC1, CISH, EVL, ATP6AP1, MTCO1P12, SMYD5, RPL23AP87, RP11-619A10.1, SLC9A2, COL12A1, H2AJ, PTPN13, POLR2A, AMOTL1, PIK3IP1,
CRIP1, XKR7, GAS1, BRME1, PODXL, RP11-2C24.9, ATOH8, TPBG, PHF7, AC079753.4, MTCO3P12, RP11-259G18.1, PXDNL, ENO3, LYRM9, SLC6A8, TACSTD2, ALAS1, P2RX6, TECR, HES1, ABCA4, MAGEE1, SLX4, NEU1,
ANKRD39, PAPPA2, WDR83, MRPL23, COL6A3, PALM3, YPEL3, NR1D1, AC005477.1, DHODH, CNIH3, MATN4, SORCS3, ARID5B, SPECC1L-ADORA2A, PKD1P1, KMT2B, STRC, GSTM1, TNIP2, ZNF276, TBC1D10A, SLC20A1, COG8, SCUBE3,
RASA4, FAM43A, PNRC1, PRRX1, RBMS2, DPH1, ANKRD33B, SVIL, SMG1P4, KLHL21, NR2F2, SPEF1, SIK1, FCAR, ITGA7, DHCR7, KLF13, C8orf82, ZNG1C, ZNF219, LBH, YJEFN3, RNF43, GAS6, MAF1,
RBPJL, SREBF2, CENPP, LGALS3, PCNAP1, HELLS, TIAM2, SH3BP4, DENND2C, FAM107A, SLC35E2A, ALDH3A1, TSPAN7, ADRA2A, CCDC15, ZNF709, FAM90A28P, PDYN, AJUBA, NUTM2F, ITGB1P1, REXO1L6P, THRA, PTPN7, TRERF1,
PDGFRB, U51561.1, SCD, BCL7B, OSBP, SLC35F4, FN3K, ERCC2, LAMB1, RP11-483E23.2, APAF1, SYNE3, RP11-262H14.5, RELN, BPIFA4P, ELOA3P, SFRP4, MTND1P23, CYP51A1, MAP7D1, PELP1, TUFT1, ANKRD13D, ABHD2, COL8A1,
EPHA2, KCNS3, TEX261, RALGAPA1P1, GAREM1, CTSLP2, HCAR3, LSS, USB1, TNNI3, LCNL1, PLD3, FNDC11, CA3, MOB3A, MCM4, TBC1D24, MARCHF3, HSPG2, AMOTL2, GALNT18, CA6, ALDOA, SLC9A4, KRT80,
DEDD, S100A10, SLC4A3, RTEL1, LTA, PDZRN3, KIF20B, CYTH3, SEMA3F, TEF, KPRP, VIT, PDGFB, IBA57, ENPP7P8, SEMA3B, CDK16, INTS5, ZNF554, METRNL, ANAPC2, TNPO1P2, CSRP1, TUBA5P, PPP1R16A

Down-regulated or lower (250):
AC240274.1, ADAMTS18, AL356053.1, AL513412.1, ALDH1A3, ALDH1L2, ALG2, ALOX5, ALPK2, ANKRD20A4P, ANKRD36B, ANKRD36C, ANO2, AOX1, ARHGAP10, ARHGAP22, ARL17A, ARL2BP, ARRDC4, ATP1B3, BBIP1, BCO1, BEND5, BFSP2, C2CD2,
C4B, C9orf72, CA10, CALML4, CAV1, CAV2, CBR1, CCDC88C, CCKAR, CCP110, CDH13, CDRT4, CFI, CH507-152C13.3, CLCA2, CLIP4, CLU, COL21A1, COLEC12, CP, CPT1A, CRYBB1, CSMD1, CTD-3092A11.3, CYP1B1,
DCAF5, DDX21, DIAPH2, DRC8, ECHDC1, ELP4, EPB41L3, ERICH1, FABP5, FAM20C, FAM3C, FKBP5, FLRT3, FOXE3, FRG1CP, FRMD4B, GABRE, GADD45A, GALNT13, GALNT7, GCNT4, GJA3, GJA8, GK5, GMPR,
GOLGA8Q, GOLM1, H3-3B, H4C2, HEATR1, HIVEP2, HPS3, HSD17B2, IBTK, IDH3B, IFI27L2, IFITM2, IFITM3, IL13RA1, IL6ST, IMPACT, ITPR1, JAZF1, KANSL1L, KCNK6, KDM7A, KIDINS220, KIF2A, KIT, KLHL23,
KPNA2, KRT19, KTN1, L3MBTL4, LACC1, LIMCH1, LPIN2, LPL, LRRC37A3, LRRN2, LTBP1, LTBP2, MAB21L1, MAK16, MALT1, MANBA, MAOB, MATN2, MED10, MORC3, MRPL33, MRPS7, MSRB3, MT-CO2, MTRNR2L12,
MYL9, MYO1E, MYO3A, NCEH1, NDUFAF2, NET1, NHS, NLGN1, NPR3, NSFP1, NT5C3B, NTRK3, NUDT4, NUS1, OPA1, OSBPL1A, PAPPA, PARD3B, PARGP1, PARP9, PDE3B, PDZK1, PGGT1B, PIEZO2, PIK3R1,
PKHD1, PLA2R1, PLAAT5, PLEKHA2, PLOD2, POLR1B, POLR1F, PPAN, PPP1R9A, PRDM15, PRKG1, PRNP, PRUNE2, PSD3, PSMC4, RAB28, RAI14, RAN, RARRES2, RASSF6, RBM26, RELCH, REPS2, RNASE4, ROR1,
RP11-162G10.1, RP11-488L18.4, RP11-49C9.2, RPL24P8, RPP25, RRAD, RUNX1T1, SAPCD1, SEMA6D, SERPINA5, SERPINB1, SHOC1, SIAH3, SIGIRR, SLC15A2, SLC7A6OS, SLIT2, SLN, SLTM, SPAG1, SSR4, STAT1, STEAP3, STK39, STON1-GTF2A1L,
SULF1, SULT1A4, SYNC, SYNDIG1, SYNE2, SYT17, TACC2, TES, TEX10, TLCD5, TM9SF3, TMEM100, TMEM158, TMEM47, TNFAIP1, TNFRSF10D, TP53I11, TRIM38, TRIT1, TRMT9B, TSPAN12, TSPAN2, TTLL9, TUBB6, TUNAR,
UACA, UBC, UBE2N, UGT3A2, USP17L9P, VAV3, VCF1, WASHC4, WDR72, ZBTB21, ZDHHC2, ZEB1, ZFHX3, ZNF117, ZNF124, ZNF177, ZNF248, ZNF501, ZNF589, ZNF664, ZNF721, ZNF780B, ZNF880, ZNG1F, ZSWIM6
